Gene set: CRCGN011_HEPG2_24H:K19
Species: Homo sapiens
Database: Harmonizome dataset Carcinogenome Chemical Perturbation Carcinogenicity Signatures
Description: p-chloroaniline 40.2 um perturbation at 24 h in HEPG2 (Carcinogenome)
Set type: small molecule perturbation
Association: gene-small molecule perturbation associations by differential expression of gene following small molecule perturbation
Measurement: gene expression by L1000 assay

Increased expression (37):
- MYLK (myosin light chain kinase)
- ABCC5 (ATP binding cassette subfamily C member 5)
- BACE2 (beta-secretase 2)
- INPP4B (inositol polyphosphate-4-phosphatase type II B)
- LCN2 (lipocalin 2)
- PPARG (peroxisome proliferator activated receptor gamma)
- DDIT4 (DNA damage inducible transcript 4)
- SNAP25 (synaptosome associated protein 25)
- MTHFD2 (methylenetetrahydrofolate dehydrogenase (NADP+ dependent) 2, methenyltetrahydrofolate cyclohydrolase)
- ABHD6 (abhydrolase domain containing 6, acylglycerol lipase)
- PCK2 (phosphoenolpyruvate carboxykinase 2, mitochondrial)
- TLR4 (toll like receptor 4)
- MLLT11 (MLLT11 transcription factor 7 cofactor)
- ETS1 (ETS proto-oncogene 1, transcription factor)
- PRR15L (proline rich 15 like)
- WDTC1 (WD and tetratricopeptide repeats 1)
- GPATCH8 (G-patch domain containing 8)
- ADAT1 (adenosine deaminase tRNA specific 1)
- POLD4 (DNA polymerase delta 4, accessory subunit)
- CHN1 (chimerin 1)
- ABHD4 (abhydrolase domain containing 4, N-acyl phospholipase B)
- EIF4EBP1 (eukaryotic translation initiation factor 4E binding protein 1)
- HERPUD1 (homocysteine inducible ER protein with ubiquitin like domain 1)
- IKZF1 (IKAROS family zinc finger 1)
- AARS1 (alanyl-tRNA synthetase 1)
- GPER1 (G protein-coupled estrogen receptor 1)
- EZH2 (enhancer of zeste 2 polycomb repressive complex 2 subunit)
- PSMB3 (proteasome 20S subunit beta 3)
- CD82 (CD82 molecule)
- HSD17B11 (hydroxysteroid 17-beta dehydrogenase 11)
- ABCB6 (ATP binding cassette subfamily B member 6 (LAN blood group))
- SYNGAP1 (synaptic Ras GTPase activating protein 1)
- STXBP1 (syntaxin binding protein 1)
- IRS2 (insulin receptor substrate 2)
- MECR (mitochondrial trans-2-enoyl-CoA reductase)
- OTUD3 (OTU deubiquitinase 3)
- SLC25A14 (solute carrier family 25 member 14)

Decreased expression (36):
VAT1 PPP2R5E GDF15 LDHD MAP7 DUSP6 ST6GALNAC2 TRIB3 YTHDF1 LSM5 RAD51C SPAG4 DMAP1 SLC35F2 FIS1 TUBB6 SPSB1 ZNF586 PLEKHJ1 IMPACT GATA6 PRPF3 ORC3 HRAS CBX2
DDX42 E4F1 SNX11 CYP39A1 CENPM TM7SF3 HSD17B1 JPH3 TDRD7 PITX2 FBXO7
